Organism: Mus musculus
Source: Enrichr library HDSigDB Mouse 2021
Set type: gene signatures collected for Huntington's disease research
Resource: https://www.hdinhd.org/

Genes (568):
Cyb561d2, Naca, Pdrg1, Get3, Uqcrfs1, Tmem230, Sdhaf2, Set, Tmed4, Mdh2, Sdhb, Rps28, Psmb6, Ddx28, Tomm5, Nol7, Nudt2, Fcf1, Ssna1, Pts, Dnlz, Grpel1, Bet1l, Pde6d, Rabggtb,
Wdr74, Cops6, Chchd3, Rnase4, Cox4i1, Ap4s1, Rps8, Pfdn4, Bnip1, Pfdn1, Psmd8, Ndufv2, Mrpl53, Rps15, Eri3, Eif4a3l1, Cycs, Etfb, Hint1, Magoh, Fam162a, Atp6v0d1, Chmp5, Kctd6, Coxfa4,
Suclg1, Mtch2, Mcrip1, S100a13, Ubac2, Csnk2a1, Cox7b, Serp2, Ntpcr, Lamtor4, Gabarap, Rps11, Mrpl42, Commd3, Oaz1, Tmem14c, Mrpl16, Mocs2, Cyth2, Il18, Rpl39, Ndufb3, Gde1, Gtf2h4, Surf4,
Mrpl20, Adprs, Commd4, Ilk, Prmt1, Rnf167, Hnrnpa0, Eef1b2, Cyb5a, Mrps23, Gpx1, Tomm34, Ndufaf5, Tmem9b, Rpl32, Psmc5, Dusp26, Mrpl36, Tmsb4x, Tmco1, Cmss1, Dda1, Rida, Rtraf, Sod1,
Selenos, Hint2, Ndufa9, Fabp5, Ppa1, Cox14, Mt3, Nsmce1, Rpl4, Ube2m, Sdf2, Spsb3, Cox5a, Rpl8, Rps14, Tsg101, Txnl4a, Tomm40l, Tbrg1, Commd5, Tmem242, Cuedc2, Ndufv3, Trappc4, Vdac2,
Txndc15, Znhit1, Hibadh, Mrpl49, Atraid, Gmnn, Hagh, Mrps28, Eif3k, Tspan3, Acp1, Pdlim4, Ndufb9, Slc25a26, Paip2, Mrpl46, Ccdc107, Fam89b, Praf2, Rpl21, Park7, Cops5, Psmb7, Plekhj1, Med21,
Ciao2a, Phax, Mrpl45, Polr2g, Atp6v1f, Pomp, Mrps18a, Bri3, Psmc3, Inafm2, Cops9, Bod1, Mcts1, Tomm22, Pgk1, Mrpl33, Prcc, Vma22, Ppie, Nfs1, Mrps35, Slc25a11, Ndufaf3, Eif3h, Rps9,
Mrpl9, Bag1, Tor2a, Sra1, Tmem205, Eif3f, Ppp2cb, Maf1, Tzmp1, Urod, Ociad1, Gng10, Drg2, Fbxo6, Mrpl40, Tm2d2, Uqcrh, Lamtor2, Pttg1, Serpine2, Timm10, Dynlrb1, Dusp28, Tecr, Mrpl41,
Pdcd2, Guk1, Eif3g, Ndufaf2, Rtcb, Uck1, Isca2, B3galt6, Crcp, Ndufv1, Sdhaf4, Pbp2, Mbd3, Cox7c, Trnp1, Mrto4, Mrpl55, Mtres1, Ndufs6, Sharpin, Vma12, Itm2b, Mrps26, Atp6v0b, Rplp0,
Mrpl12, Sdhc, Mrpl11, Ube2q1, Cops7a, Aurkaip1, Eif3l, Otub1, Med31, Rps5, Psenen, Psma6, Mrpl18, Ykt6, Aldoa, Ndufa5, Rpl13a, Pdhb, Dpcd, Aarsd1, Emd, Mrpl58, Dctn6, Ndufa2, Ntan1,
Cradd, Spcs1, Prelid1, Ssr2, Gm2a, Rps17, Gtf2h5, Ndufs2, Creb3, Ctsz, Slc35a4, Ndufc1, Dcaf4, Rps19, Ddt, Mrpl22, Cox6c, Mrpl27, Atp6v1g1, Rpl14, Nudt9, Rnf187, Myl12b, Ndufa12, Edf1,
Swi5, Rps18, S100a6, Mrpl10, Pon2, Tomm7, Rit1, Cnih1, Tmem128, Psmb2, Ndufb4, Cisd1, Rps26, Stx8, Ly86, Eif3d, Prkag1, Pdzd11, Taf11, Cwc15, Tsr3, Psma7, Pigp, Atox1, Chchd7,
Uqcrc1, Mrpl13, Psmd4, Snx5, Hmces, Psmd13, Chchd1, Rbp1, Ndufa3, Srp19, Stard3nl, Bola2, Polr1d, Coq7, Pmm1, Rpl18a, Tmem222, Psma2, Rpl36al, Emc9, Slc25a3, Mrpl28, Avpi1, Map1lc3b, Cenpv,
Cdipt, Slc35b1, Arpc1a, Ubl5, Tmem208, Ndufs8, Anapc11, Eef1g, Rps21, Rsl1d1, Smim26, Elp5, Pip4p1, Tmem216, Coq2, Rtf2, Tmem147, Thap4, Tada1, Nubp2, Phb2, Coq9, Rpa2, Mrfap1, Mrpl30,
Snapc2, Tpi1, Polr2j, Ccni, Selenof, Dhrs13, Pfdn5, Oaz2, Cct3, Srsf2, Rps24, Cdk5, Bbip1, Mdh1, Ndufb5, Commd9, Naa10, Fkbp3, Rack1, Psmd7, Ei24, Dtnbp1, Fis1, Slc35h1, Ift20,
Rchy1, Psmb4, Tmed2, Ciao1, Ncbp2, Mrps24, Atp5pb, Raver1, Ppp4c, Clpp, Psma4, Uqcr10, Flywch2, Acot13, Ndufb11b, Ier3ip1, Chchd2, Ndufa11, Polr2h, Tomm6, Eid2, Dut, Dmac2, Mrpl24, Tma7,
Mpc2, Ndufa8, Ubb, Rps4x, Rnf5, Ndufb7, Lst1, Mcee, Timm9, Uqcrc2, Cox7a2, Prdx1, Vps4a, Sat1, Tspan31, Ube2r2, Sdhd, Rbx1, Got2, Psmc1, Dhrs7, S100a1, Ldhb, Xtbd1, Ten1,
Tmem59, Snrpb2, Srp14, Tm2d3, Hsbp1, Micos13, Zcrb1, Rpsa, Npc2, Ptges3, Trappc1, Psmc4, Pym1, Gpr180, Trappc2l, Jmjd8, Mrpl52, Ufc1, H2az1, Gorasp2, Mmadhc, Cfl1, Rpl22, Dctn5, Coa8,
Snhg6, Med28, Cox6b1, Snrpd2, Use1, Timm8b, Nudt19, Rpl13, Mrpl54, Naa38, Rpl37rt, Selenow, Exosc1, Rpl7, Mrpl51, Pet100, Tmem50a, Dbi, Pdcd5, Ndufb6, Rps20, Aamdc, Anapc16, Taf10, Rpl29,
Rbbp4, Cnpy2, Snap25, Mrps16, Fmc1, Cep20, Emc2, Nedd8, Ndufa7, Sec13, Idh3b, Tor1a, Erp29, Coa3, Eci1, Smarcb1, Rer1, Kxd1, Slc25a4, Slirp, Rab24, Mpdu1, Uqcr11, Ptp4a1, Slc35b2,
Uqcc2, Ilf2, Tmem179b, Ptcd2, Rpl22l1, Uqcrb, Psmb1, Fam216a, Rps25, Sdr39u1, Glmp, Mrps7, Trappc3, Dhps, Csnk2b, Ndufs4, Sar1b, Rps3, Polr1c, Ppp2r1a, Snhg8, Gas5, Eif5a, Glrx5, Myl6,
Snrpe, Eral1, Eif2b1, Sf3b6, Wdr55, Mrpl2, Ndufc2, Micos10, Nop10, Selenok, Cox7a2l, Rnf181, Hypk, Phf5a, Aimp1, Eif3i, Lamtor1, Eif2b5, Cib1, Nkiras1, Slc25a5, Ndufa13, Ppif, Abhd11, Banf1,
Sptssa, Cbr1, Txn2, Gtf2f2, Nscme3l, Ndufa6, Cstb, Spag7, Tmem192, Bsg, Grina, Surf1, Nme7, Thap11, Wdr83os, Ndufb8, Rab11b, Trappc6b

Set: Striatum RNA M22 Module (Darkgreen) PMID26900923
Study: PMID:26900923
